Organism: Mus musculus
Source: Enrichr library RummaGEO DrugPerturbations 2025
Set type: genes differentially expressed after treatment with a drug or compound
Resource: https://rummageo.com/

Up-regulated or higher (134):
Abca12, Abcb6, Abcc2, Abcc3, Abhd6, Acaa1a, Acox1, Acox2, Acta1, Adra2a, Agr2, Akap8l, Aldob, Alpi, Angptl4, Ano7, Aplp1, Apoc2, Aqp1, Aqp8, Por, Arg2, Asprv1, B3gnt6, B4galnt1,
Ca1, Cbr1, Cbr3, Cbs, Ccn3, Cgref1, Cidec, Ckmt2, Clca1, Clcn2, Cldn4, Cox6a2, Creb3l3, Cpn1, Cyp4b1, Cyp8b1, Cyria, Dgat2, Dkkl1, Gpt, Dpep1, Elapor1, Elovl6, Enpep, Entpd5,
Epop, Fabp2, Fcgbp, Fdps, Ffar2, FTL, Fzd9, Gcg, Gcnt3, Gdpd2, Gng14, Guca2a, Hacl2, Hc, Hkdc1, Hmgcl, Hmgcs2, Insl5, Kcnh3, Kdelr3, Rbp2, Lars2, Lpin2, Lpo, Mapre3,
Mep1b, Mgll, Mgst2, Mgst3, Mogat2, Mpst, Mt3, Mt4, Mtnr1b, Muc2, Mvd, Myl7, Nqo1, Nr1i3, Nsdhl, Nupr1, Pacsin1, Pcyt2, Pdk4, Pdlim2, Ggt1, Phospho1, Plaur, Plcd3, Plekhg6,
Plet1, Ppy, Prap1, Prpsap1, Prr5l, Pyy, Rab33a, Rpl10, Rsad2, Sgk1, Slc1a4, Slc22a4, Slc27a2, Slc2a10, Slc30a10, Slc35d1, Slc38a3, Slc3a1, Slc6a19, Slc9a3, Spink4, Srrm3, Stc2, Me1, Tff3,
Tmem37, Tmigd1, Tmt1b, Tpsg1, Tsku, Tubb2a, Ugdh, Vldlr, Zg16

Down-regulated or lower (256):
KIAA1217, Gucy1b1, Ahnak, Cd300lg, Sox18, Rftn1, Fign, Vim, Galnt17, Myct1, Lama4, Rspo3, Ch25h, Mpdz, Cd36, Irs1, Aspn, Gapt, Rgs7bp, Igsf10, Podxl, Adgrl4, Cytl1, Tgfbi, Sspn,
Ablim3, Srgn, Igfbp5, Ptger3, Ptk6, Cldn17, Arfgef3, Cd38, Tgfb3, Clec1a, Filip1, Sparcl1, Plekhg1, Tat, Dcn, Sparc, Pakap, Esm1, Mylk, Axl, Plxnc1, Capn13, Cr2, Des, Pfkfb3,
Cxcr4, Cd93, Gucy1a1, Actg2, Nos2, Adamdec1, Gng2, Ntn1, Mylip, Sash1, Bgn, Flt4, Cdk14, Il22ra2, Otud1, Cgnl1, Ogn, Grem2, Arhgef25, Rtn1, Aplnr, Zfp423, Klk15, Cavin1, Medag,
Gpx3, Igfbp3, Bdkrb2, Adamts15, Atp10b, Zeb2, Tmem47, Nckap5, Ror1, Myh11, Igf1, Dab2, Bmf, Lbp, Nos3, Cnn1, Igfbp7, Hnf4g, Muc17, Slc5a3, Col5a1, F2r, Dysf, Fbxo32, Col3a1,
Fgd5, Klf3, Casq2, Lepr, Msn, Tbc1d2b, Jcad, Ehd2, Fam124a, Foxn3, Plvap, Fxyd5, Arhgap35, Cavin2, Col1a1, Tle4, Tnfaip3, Clu, Mmp2, HLA-DQA1, Kif13b, Itgb8, Gja5, Tns1, Ikzf2,
Tie1, Tns3, Stmn2, Slc4a4, Nkx2-3, Cd79a, Nudt14, Gypc, Scnn1g, Efemp1, Gda, Or10s1, Ism1, Mmp13, Add3, Tcf21, Abi3bp, Lsp1, Tra2a, Cep85, Slc10a2, Fstl1, Timp3, Akt3, Acta2,
Tjp1, Ypel2, Lyve1, Parvb, Cygb, Blk, Laptm5, Mfap4, Itpripl2, Fabp4, Ddr2, Tac1, Cacna1f, Rcn3, Aif1, S1pr1, Jph2, Cxcl12, Tnfrsf13c, Mfap3l, Atp2b4, Wwtr1, Emcn, Cald1, Wasf3,
Clec5a, Hsph1, Pcdh12, Kdr, Socs3, Jam3, Galnt15, Lgals1, Hlf, Myo5c, Osmr, Lum, Pcp4l1, Cldn5, Serpinh1, Nid1, Qki, Col6a2, Ppargc1a, Cd74, HLA-DMB, Ankrd35, Foxf2, Treml2, Bmp5,
Grem1, Slc5a9, Adgrf1, Trim15, Lbh, Rftn2, Col6a3, Cdh5, Ndnf, Igfbp2, Mmrn1, Pdpn, Fcmr, Cav1, Pcdh17, Rere, Steap4, Pag1, C1qtnf3, Akap13, Egfl6, Adgrg6, Robo4, Postn, Fam20c,
Jchain, Foxf1, Dpt, Col1a2, Sncg, Rarres2, Rhoj, Tagln, Chit1, Wdfy4, Duox2, Myl9, Pdgfra, Angpt1, Lmod1, B4galt1, Phactr1, Ak4, Ccdc93, Akr1d1, Flt1, Map2, Cldn8, Ackr1, Col12a1,
Col5a2, Rab3il1, CCL21, Tnxb, Camk1d, Rab7b

Set: GSE102342,GSE102648 1 V 0 CURCUMIN MOUSE
Study: GSE102342, GSE102648
